Organism: Homo sapiens
Source: Enrichr library Drug Perturbations from GEO
Set type: genes differentially expressed after treatment with a drug or compound
Resource: http://www.ncbi.nlm.nih.gov/geo/

Up-regulated or higher (418):
ABTB2 ACOD1 ACSL1 ACVR2A ADA ADM ADPRS AKR1C2 AKR1C3 ALCAM AMPD2 AMPD3 APOBEC3A APOBEC3B APOL3 APOO ARL5B ARRDC3 ARRDC4 ATF7IP2 ATL1 ATP2B1 ATP2B1-AS1 BATF2 BAZ1A
BCAR3 BID BIRC3 BLZF1 BRD2 C17orf58 C21orf91 CALHM6 CAMSAP2 CASP5 CASP7 CBR3 CCDC117 CCL1 CCL15-CCL14 CCL2 CCL20 CCL23 CCL3 CCL4 CCL5 CCL7 CCL8 CCNA1 CCNB1
CCR5 CCR7 CD274 CD38 CD40 CD44 CD69 CD80 CD83 CDC42EP2 CEMIP2 CEP120 CFLAR CH25H CHI3L2 CHST2 CKB CLEC4D CLEC4E CMPK2 CRELD2 CSF1 CSF2RB CSRNP1 CXCL1
CXCL10 CXCL11 CXCL2 CXCL3 CXCL8 CXCL9 CYP27B1 CYP7B1 DAPP1 DCP1A DDX21 DDX60 DENND5A DEPDC7 DHX58 DNAAF1 DNAJA1 DNAJB11 DNAJB4 DNAJB9 DNAJC3 DUSP5 DUSP6 EBI3 EHD1
EIF2AK2 ELF4 ELOVL7 ENC1 ENPP2 EPOP EPSTI1 ETS2 F3 FAM177A1 FAM20A FAM47E FAS FBXO30 FFAR2 FICD FKBP5 FSCN1 FSD1L FUT4 G0S2 GADD45A GADD45B GALNT4 GBP1
GBP2 GBP3 GBP4 GBP5 GCH1 GCLM GCNT2 GIMAP8 GLRX GPR132 GPR18 GPR183 GPR84 GRAMD2B GTF2B HCAR3 HERC5 HESX1 HIVEP2 HMGCR HMGCS1 HMOX1 HS3ST3B1 HSD11B1 HSPA1A
HSPA1B HSPA5 HYOU1 ICAM1 IDO1 IER3 IFI27 IFI35 IFI44 IFI44L IFIH1 IFIT1 IFIT2 IFIT3 IFIT5 IFITM1 IFITM3 IFNGR2 IL10RA IL12B IL15 IL15RA IL18 IL1A IL1B
IL1RN IL23A IL2RA IL6 IL7 IL7R INSIG1 IRAK2 IRF1 IRF7 IRF8 ISG15 ISG20 ITGB8 JAG1 JAK2 KCNJ2 KITLG KMO KYNU LAMP3 LILRB2 LINC00158 LINC01465 LOC100130360
LOC100287628 LOC100288617 LOC100288675 LOC100289049 LOC100506935 LOC285628 LOC374443 LOC440896 LOC644090 LOC731424 LRP12 LRRC32 LYN LYRM4 MAFB MAMLD1 MANF MAP2K3 MAP3K4 MAP3K8 MARCHF3 MARCKS MARCKSL1 MASTL MB21D2
MCL1 MCOLN2 MIR155HG MIR22HG MIS12 MMP12 MMP7 MOB3C MS4A7 MSC MSMO1 MX1 MX2 MXD1 MYC N4BP1 NAMPT NBN NCF1 NCF1C NCK2 NCR3LG1 NDP NEMP1 NEURL3
NFKB1 NFKB2 NFKBIA NFKBIE NFKBIZ NINJ1 NLRC5 NR4A3 NT5C3A OAS1 OAS2 OAS3 OASL OLR1 OSR2 OVOS2P PALM2AKAP2 PANX1 PARP9 PDE4B PDGFRL PDSS1 PDZRN4 PFKFB3 PHACTR4
PIK3R5 PIM2 PIM3 PLA2G4A PLAGL1 PLAT PLEKHM3 PMAIP1 PNPT1 POGLUT1 POLR3C PPA1 PPIF PPM1K PPP1R14C PPP1R18 PPP4R2 PSTPIP2 PTGER2 PTGER4 PTGS2 PTX3 PVR RAB33A RAP2C
RAPGEF2 RARRES1 RASGEF1B RASGRP1 RASL11A RASSF5 RC3H1 RCAN1 REL RELB RGL1 RIGI RIOK1 RIPK1 RIPK2 RIT1 RND3 RNF138 RNF144B RNF19A RNF19B RNF213 RSAD2 RTP4 RUNX3
S100A8 SAMD9 SAMD9L SAMSN1 SAMTOR SDC4 SDF2L1 SERPINB9 SERPINE1 SGMS1 SGPP2 SKIL SLA SLAMF1 SLAMF7 SLC1A2 SLC25A28 SLC2A6 SLC41A2 SLC43A2 SLC7A11 SLFN12 SLFN5 SMAD7 SNHG15
SNIP1 SOCS1 SOCS3 SOD2 SP110 SPECC1L SQLE SRXN1 STAP1 STARD4 STARD5 STAT4 STAT5A STK17A STK17B STK26 STX11 SUCO TAGAP TAP1 TBC1D9 TCF4 TCF7L2 TDRD7 TENT5A
TIFA TIMP1 TIMP3 TIPARP TLNRD1 TLR7 TMEM135 TMPO TNF TNFAIP2 TNFAIP3 TNFAIP6 TNFAIP8 TNFRSF9 TNFSF10 TNFSF13B TNFSF9 TNIK TNIP1 TNIP3 TP53INP2 TRAF1 TRIM21 TRIM26 TRIM56
TRIP10 TSLP UAP1 UBE2S USP12 USP18 WTAP XAF1 YRDC ZC3H12A ZC3HAV1 ZFAND2A ZFX ZFY ZNF200 ZNFX1 ZNRF2 ZP3

Down-regulated or lower (182):
ALKAL2, ANKMY2, ANKRA2, APPL2, ARHGAP12, ARID4A, ARL4C, ASB13, ASB2, ATF4, ATOSA, AVPI1, BCDIN3D, BEX2, BHLHE40, C15orf40, C15orf61, C16orf54, C2CD5, CALHM2, CBFA2T3, CDC42EP3, CDCA7L, CEBPA, CEBPG,
CEP192, CERT1, CETN3, CHAC1, CHST15, CIPC, CITED2, CLCN3, CLEC4A, CLGN, CNOT8, COMMD2, CRTAM, CSRP2, CTH, CXCR4, DBP, DCP1B, DDI2, DDIT4, DDIT4L, DISC1, DNAAF9, DOK3, DUSP7,
DYRK2, EGR1, ESCO1, FAM217B, FAM78A, FANCE, FAR1, FGD4, FNBP1L, FOS, FRAT1, FRAT2, GAS2L3, GDF15, GFOD1, GOLPH3L, GORAB, GPAM, GPCPD1, GRAMD4, HERC2P9, HEXIM2, HHEX, HMG20A, HMGB2,
HOXA1, HSPBAP1, IFFO1, INSM1, IRF2BP2, IRS2, JMY, KBTBD3, KCNE3, KLHDC8B, KNSTRN, LOC284023, LOC285812, LOC729680, LONRF3, LRRC25, LYL1, MID1IP1, MRGPRF, MSH2, MTFR2, MXI1, NAA16, NFATC3, NIF3L1,
NINL, NLRC4, NLRP12, NNT-AS1, ORAI3, OSBPL11, OSGEPL1, PAQR8, PELI2, PHGDH, PIERCE2, PIK3IP1, PIP4P2, PLAU, PRIM1, PRMT9, PSAT1, PTER, RAB11FIP1, RFC4, RGS2, RNF113A, RNF125, RNF44, RPE,
RTN4R, SAMD13, SERTAD2, SESN2, SH3RF3, SHISA2, SIDT1, SLAMF6, SLC1A5, SLC35A1, SLC38A2, SLC3A2, SLC5A3, SLC7A5, SPRY2, STX7, TBC1D14, TBC1D2, THYN1, TIGD2, TLR5, TMCC3, TMEM170B, TMEM181, TMEM71,
TNFRSF12A, TNFSF14, TOB1, TOGARAM1, TOGARAM2, TRIB3, TSHZ1, TTC8, UGCG, UHRF2, USP2, USP3, VLDLR, WDSUB1, XPOT, YAE1, YEATS4, YPEL4, ZBTB21, ZBTB4, ZFAND1, ZFYVE26, ZNF232, ZNF32, ZNF331,
ZNF407-AS1, ZNF57, ZNF589, ZNF652, ZRANB1, ZYG11B, ZZZ3

Gene list: Lipopolysaccharide 11970143 human GSE5504 sample 3484
Study: GSE5504
